Gene list: CPC012 ASC 24H-s1030-10.0
Species: Homo sapiens
Database: Enrichr library LINCS L1000 Chem Pert
Set type: genes differentially expressed after treatment with a drug or compound
Resource: https://clue.io/

Up-regulated or higher (196):
ABCA5, ABCD1, ACAT2, ACOX1, ACSBG1, ADIPOR1, AGPAT1, AHNAK, AK2, AKT1, ALMS1, ALPI, ANGPTL2, ANXA9, AOX1, APAF1, APBB2, APOE, APOOL, AQP1, ARHGAP11A, ARHGAP33, ARHGAP6, ARHGDIA, ARID1A,
ARID5B, ARL4C, ARNT, ASS1, ATF7IP, ATP6V0A2, ATXN2L, B3GALT4, BABAM2, BAP1, BCL7B, BCL7C, BEST2, BHMT2, BICD2, BIN3-IT1, BMP15, C1QA, C1QB, C9ORF38, CALM1, CALM3, CARMIL1, CCDC177, CCDC22,
CCNA1, CCND2, CCR1, CCT6A, CDC14B, CDC40, CDK10, CDKN2D, CDO1, CELSR3, CEP104, CHCHD7, CHERP, CHIC2, CLDN7, CLEC16A, CLN5, CMPK1, CNOT4, COL18A1, COL1A1, COPS7B, COPS8, CPNE3, CREBL2,
CTAGE11P, CTNNA1, DAG1, DDX52, DECR2, DHRS12, DHRS9, DKC1, DKK3, DMTN, DMWD, DNAJC15, DNPH1, DPT, DPY19L2P2, DR1, DST, DTX2, ECEL1, EI24, ELK1, EN2, ENPP1, EPB41L1, EPS8L1,
EXOC7, FAM50B, FBXO24, FEZ2, FLAD1, FMO2, FRMPD1, FRS2, FSHB, GALR2, GHR, GINS2, GLIPR1, GMFB, GNAI3, GNAS, GNAT1, GOLGA1, GP9, GPER1, GRIN1, GRK6, GSC2, GSTA4, GTF2E2,
GUCY1B1, H2BC4, HAB1, HADHA, HLA-DRA, HMGXB4, HMOX2, HNRNPH2, HSPH1, IGHM, IQGAP1, ITCH, ITGA8, ITPR2, KCTD14, KDM6A, KEAP1, KIF18B, KLF3, KNOP1, KPNB1, L1CAM, L1TD1, LARP1, MAP3K4,
MELK, MIF, MINDY1, MTERF3, NSUN6, NUDCD3, NUDT21, OGDH, PDE6G, PGM1, PHKB, PID1, PIN1P1, PLEKHJ1, PLXND1, PNP, PPP1R3D, PPP2R5D, PROS1, PRPF38B, PSME2, PYY, RAB3GAP2, RELB, RETREG2,
SLC25A4, SLC35F6, SOX4, SRCAP, ST6GALNAC2, STN1, TAF1A, TAF7L, TAF9B, TCP10L3, TEDC2, TLL2, TLR5, TMEM230, TMEM97, TNFRSF4, TOR1A, VCAM1, WWC2, ZNF586, ZNF862

Down-regulated or lower (238):
CD33, FRMPD4, LPCAT4, CFLAR, NRCAM, SH3BP5, DNAJC6, AKR1A1, CHMP2B, DUSP4, ALOX5AP, BOP1, IFT81, ADRB3, AGER, BABAM2, ANP32A, IL1A, IGFBP2, EP300, ATF4, COA1, EIF4G1, ASGR1, ASAP3,
HPCAL4, ACTR2, AASDHPPT, IKBKB, APRT, TBC1D16, CYB5B, BPHL, MAPKAPK2, MEP1A, NUDT21, NRSN2, GMFG, MSH6, CDK19, CLINT1, MVB12B, KRAS, HSD17B11, BFAR, ATXN2, CD52, HUWE1, FAM53B, GLOD4,
VENTXP1, ACVR1, ATP5PD, PSTPIP1, REG1CP, HLA-DMA, TUBB6, GABPA, BRD3OS, DYNC2LI1, EPRS1, COL11A1, HGF, CASKIN2, CRTC1, WSB1, EYA2, TOP2A, ATXN3, DAXX, AASS, EPHB1, CALY, FOXG1, LYRM1,
COL10A1, DDX3X, MYL9, TIMM17B, HFE, COL16A1, CREB1, EIF3M, RNMT, DPP4, PPAN, CTSE, TMEM94, GLRX5, AMACR, ALMS1, CD24, PDZK1, IFNA14, ARL2BP, STAT5B, OGT, NTRK2, C6orf47, KIF5B,
ELK4, CSPG5, PVT1, ATP8B2, ACTR5, PPP2R5D, GABRR2, ARAP2, SLC25A46, CHRNG, CYTH1, BAZ2A, NUP133, PRKAR1B, B4GALT1, ATP2A3, ARL3, DCK, CLTA, PTPRF, CR2, CRYZ, ATMIN, GGCX, PGGT1B,
GNAT1, CD247, BICD2, SNHG32, TBC1D1, RFX5, PAK4, BBS10, EIF5B, CD81, ARL4A, CCZ1, BMP4, IFRD1, GJB5, ALDH1A3, ADAMTS8, CAMK2G, NRTN, TCF12, CDC14A, ATRX, ASAP2, RBM15B, ATP6V0E1,
ID3, ICAM2, ATRAID, USP14, HBB, ADAR, GPR65, H3C8, BAD, DMAC2L, ID4, ADCY2, ALG12, PSMB1, LGI1, ICAM3, KNL1, TMCO1, IGFBP1, URI1, CAD, BMP3, IL22RA1, SHB, DCAF8,
JPT2, CIZ1, DICER1, MMP2, BCR, RECK, RITA1, PPP1CA, CIAPIN1, GFAP, APC2, IQGAP1, ELP1, HAX1, HINT1, CDK6, ANK2, NPHP4, DSP, IFNA2, NRF1, ALX3, CHN2, DLEC1, EBP,
LINC01565, NPRL2, CYLD, GOLGA8A, SLC19A4P, MNAT1, NENF, ILK, CAND1, TOX4, PREPL, CAP1, CDC14B, MFSD1, THOP1, NAV2, POLD4, IGLV6-57, CD40, PRDM5, PTGDR, IL6, BUB1, DGCR6L, GM2A,
HOXA6, APOBEC3G, CLN3, FZD1, OR1A2, ADSL, UQCRC2, FBXO11, BHLHE40, AURKA, NRIP1, DTNB, GPATCH3
